Organism: Homo sapiens
Source: Enrichr library LINCS L1000 Chem Pert
Set type: genes differentially expressed after treatment with a drug or compound
Resource: https://clue.io/

Up-regulated or higher (24):
- BEX1 (brain expressed X-linked 1)
- CDKN1B (cyclin dependent kinase inhibitor 1B)
- COL4A5 (collagen type IV alpha 5 chain)
- CP (ceruloplasmin)
- CRYM (crystallin mu)
- DLK1 (delta like non-canonical Notch ligand 1)
- FGFR3 (fibroblast growth factor receptor 3)
- KDM5A (lysine demethylase 5A)
- LGALS1 (galectin 1)
- LTBP1 (latent transforming growth factor beta binding protein 1)
- OBSL1 (obscurin like cytoskeletal adaptor 1)
- OLFM1 (olfactomedin 1)
- PDIA5 (protein disulfide isomerase family A member 5)
- QPRT (quinolinate phosphoribosyltransferase)
- RGS1 (regulator of G protein signaling 1)
- RGS2 (regulator of G protein signaling 2)
- SH3BP5 (SH3 domain binding protein 5)
- SLPI (secretory leukocyte peptidase inhibitor)
- SNAP25 (synaptosome associated protein 25)
- SNX10 (sorting nexin 10)
- SULT1A1 (sulfotransferase family 1A member 1)
- SYT1 (synaptotagmin 1)
- TMT1A (thiol methyltransferase 1A)
- TSC22D3 (TSC22 domain family member 3)

Down-regulated or lower (41):
- CCL19 (C-C motif chemokine ligand 19)
- CCN1 (cellular communication network factor 1)
- CCNE2 (cyclin E2)
- CD200 (CD200 molecule)
- CDC25A (cell division cycle 25A)
- CSRP2 (cysteine and glycine rich protein 2)
- CXCL1 (C-X-C motif chemokine ligand 1)
- DSG3 (desmoglein 3)
- DUSP4 (dual specificity phosphatase 4)
- DUSP5 (dual specificity phosphatase 5)
- EGR1 (early growth response 1)
- EGR2 (early growth response 2)
- EGR3 (early growth response 3)
- EMP1 (epithelial membrane protein 1)
- EPHA2 (EPH receptor A2)
- F2RL1 (F2R like trypsin receptor 1)
- FOSL1 (FOS like 1, AP-1 transcription factor subunit)
- G0S2 (G0/G1 switch 2)
- GSPT2 (G1 to S phase transition 2)
- GULP1 (GULP PTB domain containing engulfment adaptor 1)
- HBEGF (heparin binding EGF like growth factor)
- HDAC9 (histone deacetylase 9)
- IER3 (immediate early response 3)
- KLF4 (KLF transcription factor 4)
- KRT5 (keratin 5)
- KRT6A (keratin 6A)
- KRT6B (keratin 6B)
- LEF1 (lymphoid enhancer binding factor 1)
- LPXN (leupaxin)
- MAFF (MAF bZIP transcription factor F)
- MYC (MYC proto-oncogene, bHLH transcription factor)
- NAB1 (NGFI-A binding protein 1)
- OPN3 (opsin 3)
- PHLDA2 (pleckstrin homology like domain family A member 2)
- PRSS3 (serine protease 3)
- SERPINB9 (serpin family B member 9)
- SGK1 (serum/glucocorticoid regulated kinase 1)
- SLC25A13 (solute carrier family 25 member 13)
- TCFL5 (transcription factor like 5)
- TCL1A (TCL1 family AKT coactivator A)
- THBD (thrombomodulin)

Set: LJP005 BT20 3H-WH-4-025-10
